Gene set: Allopurinol_NCI-H2122
Species: Homo sapiens
Database: Harmonizome dataset Tahoe Therapeutics Tahoe 100M Perturbation Atlas
Description: Allopurinol perturbation in NCI-H2122 cell line (Tahoe Therapeutics)
Set type: drug perturbation
Association: gene-drug perturbation associations by differential expression of gene following drug perturbation
Measurement: gene expression by RNA-seq

Increased expression (100):
PDE4D, HSP90B1, ANXA2, NDRG1, KRT17, ELL2, DSCAM, HSP90AA1, KYNU, HOOK2, SPAG9, RBM39, FAM13A, LIMCH1, MGAT5, PHLDB2, B4GALT5, PCBP2, CTNNB1, NAMPT, EGLN3, ASPH, PDE10A, ERO1A, SPTBN1,
VEGFA, ATP11A, CSNK1A1, GLG1, TRA2A, LAMB3, KDM6A, PPP1R15A, KDM3A, PDLIM5, ZFAND3, ITGB1, DYRK1A, HSP90AB1, IFIH1, RTN4, DST, TMSB4X, PRRC2C, MAP4K4, CD55, OGA, TOP1, PPP6R3, VCL,
GPRC5A, GNPDA1, ZC3H11A, LDHA, PTEN, EGFR, PAFAH1B1, NFAT5, NIPBL, KMT2E, MYOF, APP, ERRFI1, EIF3A, ANO6, DNAJC3, EEF2, HM13, GFPT1, SQSTM1, PGK1, AGAP1, LUC7L2, IFIT2, DDX17,
SHTN1, RICTOR, HELZ, PHF21A, CANX, SMAD3, DNAJC5, MAP4K5, YTHDC1, NPM1, KANSL1, PTTG1IP, SCD, RNF149, GPCPD1, IST1, PUM2, NCOA3, GSK3B, ENO1, PHF3, TXNRD1, SLC2A1, RALGAPA2, MATR3

Decreased expression (100):
- ATP2C2 (ATPase secretory pathway Ca2+ transporting 2)
- LAMC2 (laminin subunit gamma 2)
- ATOSA (atos homolog A)
- ITGA2 (integrin subunit alpha 2)
- GAPDH (glyceraldehyde-3-phosphate dehydrogenase)
- SLC24A3 (solute carrier family 24 member 3)
- ANTXR2 (ANTXR cell adhesion molecule 2)
- MMAB (metabolism of cobalamin associated B)
- STC1 (stanniocalcin 1)
- CEMIP (cell migration inducing hyaluronidase 1)
- PITPNC1 (phosphatidylinositol transfer protein cytoplasmic 1)
- HLA-B (major histocompatibility complex, class I, B)
- MDM2 (MDM2 proto-oncogene)
- POTEF (POTE ankyrin domain family member F)
- PABPC1 (poly(A) binding protein cytoplasmic 1)
- VIM (vimentin)
- CEACAM5 (CEA cell adhesion molecule 5)
- ZFP36L1 (ZFP36 like 1 zinc finger CCCH-type)
- CATSPERB (catsper channel auxiliary subunit beta)
- UBE2H (ubiquitin conjugating enzyme E2 H)
- NEDD4L (NEDD4 like E3 ubiquitin protein ligase)
- RPL19 (ribosomal protein L19)
- PAG1 (phosphoprotein membrane anchor with glycosphingolipid microdomains 1)
- SOX4 (SRY-box transcription factor 4)
- LRRFIP1 (LRR binding FLII interacting protein 1)
- TMSB10 (thymosin beta 10)
- APBB2 (amyloid beta precursor protein binding family B member 2)
- CD44 (CD44 molecule (IN blood group))
- FTH1 (ferritin heavy chain 1)
- GNB1 (G protein subunit beta 1)
- ARHGAP12 (Rho GTPase activating protein 12)
- DLG1 (discs large MAGUK scaffold protein 1)
- ARHGEF4 (Rho guanine nucleotide exchange factor 4)
- RREB1 (ras responsive element binding protein 1)
- RAI14 (retinoic acid induced 14)
- SSH2 (slingshot protein phosphatase 2)
- MYO1D (myosin ID)
- RPS19 (ribosomal protein S19)
- SLC20A2 (solute carrier family 20 member 2)
- BAIAP2L1 (BAR/IMD domain containing adaptor protein 2 like 1)
- S100A9 (S100 calcium binding protein A9)
- TMPRSS4 (transmembrane serine protease 4)
- KDM7A (lysine demethylase 7A)
- S100A10 (S100 calcium binding protein A10)
- MRPS6 (mitochondrial ribosomal protein S6)
- CLMP (CXADR like cell adhesion molecule)
- YAP1 (Yes1 associated transcriptional regulator)
- PTPRE (protein tyrosine phosphatase receptor type E)
- SAMD4A (sterile alpha motif domain containing 4A)
- USP53 (ubiquitin specific peptidase 53)
- RNF24 (ring finger protein 24)
- ZKSCAN1 (zinc finger with KRAB and SCAN domains 1)
- ITGA3 (integrin subunit alpha 3)
- CCNI (cyclin I)
- CLDN4 (claudin 4)
- LOC112694756 (uncharaterized LOC112694756)
- SPIRE1 (spire type actin nucleation factor 1)
- IGFBP3 (insulin like growth factor binding protein 3)
- IRAK2 (interleukin 1 receptor associated kinase 2)
- PITPNM2 (phosphatidylinositol transfer protein membrane associated 2)
- ACTN1 (actinin alpha 1)
- BTBD10 (BTB domain containing 10)
- MAP3K5 (mitogen-activated protein kinase kinase kinase 5)
- MAN2A1 (mannosidase alpha class 2A member 1)
- FOXO3 (forkhead box O3)
- BMPR2 (bone morphogenetic protein receptor type 2)
- MT2A (metallothionein 2A)
- CARMIL1 (capping protein regulator and myosin 1 linker 1)
- PLCB1 (phospholipase C beta 1)
- ACTR2 (actin related protein 2)
- INPP4B (inositol polyphosphate-4-phosphatase type II B)
- MXD1 (MAX dimerization protein 1)
- PPP2R2C (protein phosphatase 2 regulatory subunit Bgamma)
- BAZ2B (bromodomain adjacent to zinc finger domain 2B)
- ABCA1 (ATP binding cassette subfamily A member 1)
- RFX7 (regulatory factor X7)
- SERPINE2 (serpin family E member 2)
- KLF6 (KLF transcription factor 6)
- TNFAIP8 (TNF alpha induced protein 8)
- ATP11B (ATPase phospholipid transporting 11B (putative))
- SDC4 (syndecan 4)
- RAB5A (RAB5A, member RAS oncogene family)
- ATRX (ATRX chromatin remodeler)
- BCL2L1 (BCL2 like 1)
- SCAPER (S-phase cyclin A associated protein in the ER)
- CLIC4 (CLIC family member 4)
- HNRNPH1 (heterogeneous nuclear ribonucleoprotein H1)
- IGF2 (insulin like growth factor 2)
- TMOD3 (tropomodulin 3)
- WASF2 (WASP family member 2)
- SLC25A37 (solute carrier family 25 member 37)
- CSTB (cystatin B)
- SREK1 (splicing regulatory glutamic acid and lysine rich protein 1)
- ENKUR (enkurin, TRPC channel interacting protein)
- PTPRM (protein tyrosine phosphatase receptor type M)
- PRDM1 (PR/SET domain 1)
- SPDYA (speedy/RINGO cell cycle regulator family member A)
- SEPTIN2 (septin 2)
- CHD9 (chromodomain helicase DNA binding protein 9)
- RPL31 (ribosomal protein L31)
